Organism: Homo sapiens
Source: Harmonizome dataset LINCS L1000 CMAP Signatures of Differentially Expressed Genes for Small Molecules
Set type: small molecule perturbation
Association: gene-small molecule associations by differential expression of gene following small molecule perturbation
Measurement: gene expression by L1000 assay

Increased expression (23):
- TXNIP (thioredoxin interacting protein)
- MUC5B (mucin 5B, oligomeric mucus/gel-forming)
- DNAJC10 (DnaJ heat shock protein family (Hsp40) member C10)
- SERPINE2 (serpin family E member 2)
- SFRP1 (secreted frizzled related protein 1)
- TSC22D3 (TSC22 domain family member 3)
- FOXO3 (forkhead box O3)
- F3 (coagulation factor III, tissue factor)
- IGFBP5 (insulin like growth factor binding protein 5)
- NUPR1 (nuclear protein 1, transcriptional regulator)
- COL15A1 (collagen type XV alpha 1 chain)
- GLRX (glutaredoxin)
- SNHG32 (small nucleolar RNA host gene 32)
- 1060P11.3
- HMGCR (3-hydroxy-3-methylglutaryl-CoA reductase)
- PDIA4 (protein disulfide isomerase family A member 4)
- SLC1A4 (solute carrier family 1 member 4)
- ACKR3 (atypical chemokine receptor 3)
- SFRP4 (secreted frizzled related protein 4)
- BAG3 (BAG cochaperone 3)
- GARS1 (glycyl-tRNA synthetase 1)
- IL6ST (interleukin 6 cytokine family signal transducer)
- GFPT1 (glutamine--fructose-6-phosphate transaminase 1)

Decreased expression (4):
- CXADR (CXADR cell adhesion molecule)
- TM4SF1 (transmembrane 4 L six family member 1)
- CCNF (cyclin F)
- RNF128 (ring finger protein 128)

Set: BRD-A12230535_Nutlin-3_HT29_6.0_h_44.4_um
